Organism: Homo sapiens
Source: Harmonizome dataset LINCS L1000 CMAP Chemical Perturbation Consensus Signatures
Set type: small molecule perturbation
Association: gene-small molecule associations by differential expression of gene following small molecule perturbation
Measurement: gene expression by L1000 assay

Increased expression (233):
PLSCR2, RAB3GAP1, PRKAR1A, TUG1, ATG3, ZNF268, SLC35A5, CCDC47, EXT1, OR1E1, YLPM1, HNRNPR, ZNF768, XRCC2, KCND3, HS2ST1, MTMR3, SUGP2, COL9A1, NHLRC2, CYLC2, MAP2K7, LPIN2, ZNF701, ANKRD11,
POLR1B, PROX1, ACTR8, ZNF667, ADGRL1, SOCS3, HNRNPH1, GAD1, AZF1, SMCHD1, FUT1, ZNF180, SRSF11, FNBP1L, ZNF236, VEZT, PRKD1, VWA1, PPP1R9A, MUC1, ZFAND6, ZC3H11A, ZNF44, NUP50, PTPN2,
PRSS16, KCNK3, DSTYK, CEP192, EML2, MPPED2, ADGRA2, ZNF611, NBR1, CTCF, SDC3, IER2, LIMS1, TWF2, GAA, CYP2U1, SECISBP2L, DAPP1, CHTOP, RORB, PIWIL2, MME, CSN2, GOLGB1, APP,
TNFSF13B, ADAMTS9, ADAMTSL4, MED23, FGF4, MAGEA1, MMP20, SEZ6L2, SLTM, HTR2C, PBX1, OXSR1, TMEM87A, UPK3B, MSL1, GRIN2A, TMEM131L, ZNF160, VPS13C, QTRT2, PGRMC2, METRN, GOSR1, DDB2, ZNF623,
WNT5A, PNISR, ARIH1, MAGEF1, OVOL2, SOX17, EP300, NUCKS1, NANOG, VEZF1, IFT74, GPR132, IFT140, FGF20, TTC19, KIF3B, DYNC1LI1, MAP9, IBTK, HNRNPA2B1, ATP9B, FSCN3, MBD1, SRSF5, GABRR1,
CILK1, NEK2, EIF4G2, PTBP2, PLAGL1, GDF3, SFPQ, ACSL1, TERF1, KCNB2, BMS1, REST, LAPTM4A, FAM169A, STXBP3, ATP8B1, SERPINA6, RGP1, KLHL22, MFSD11, SP2, SCN1A, ANXA9, SBSPON, PDZRN3,
C1orf216, YTHDC2, SPAST, MID1, WDR82, MMRN2, RAD21, PTPRZ1, TMA16, GPRC5B, DEPDC5, TK1, GARS1, U2AF1, PDSS2, SNX19, ZNF112, IL20RA, GOLPH3, TOP2B, TRIM45, PAFAH1B1, TRIM68, CTSL, EPPIN,
GRIA4, RBL1, ADAM23, LSAMP, SLITRK3, NEMF, ADCY1, CTDNEP1, DYRK1A, THOC1, BPNT1, NPY5R, ADAM9, LDLRAD4, TVP23B, MAU2, LUC7L3, TAF2, HMGN4, RECK, RASSF2, ZNF287, GPKOW, USP53, CSTF2T,
SLCO1B3, SEZ6L, RHOA, TUBA3D, PRR11, MYDGF, ZNF764, CBX3, TMEM39A, LUZP2, MGST2, BCHE, DIP2A, PLCXD1, ZPBP, CPOX, ROR2, HPS4, CD4, FAM111A, F8, KLHL2, DDX17, GRM7, SLC24A1,
UBQLN2, LRRC49, CLCN5, TRAPPC11, TNFRSF10B, GNAT3, YY1AP1, ELF2

Decreased expression (215):
BCS1L, RUVBL2, CEACAM6, UCHL1, NELFCD, SLC9D1, DEF8, TIMM10, AP1S2, CRLF1, USPL1, SMU1, NDUFA3, CD48, GPX3, CBR1, NDC1, PSMA7, SNRPD2, LTA4H, DBNDD1, LPAR3, RER1, PDSS1, CDX2,
COX6B1, HACD3, POLR2F, MYO1B, CCRL2, GPR65, CRYL1, SACK1E, PAFAH1B2, C19orf53, ANAPC15, PPIB, ATP2B3, RPS14P3, CYP27A1, RAB20, BDH1, SELENOW, DNAAF5, CD74, ATG12, BRPF1, MGAT4A, THRAP3, POLR2I,
TCL1A, HSPE1, CTNNBIP1, BCL11A, OSER1, ZNF37BP, MRPS18A, EML4, TRMT112, MAL, NMB, SCNM1, LONRF3, PSMB3, HTATIP2, NFYA, MAPKAPK3, NOP10, ACOT7, IGBP1, CIAO1, UCP3, PGD, FLAD1, CAPG,
SPRR1B, NQO1, DDX27, NOP16, ELAVL1, CYBA, NR1I2, ITGB3, SPRR2B, CHMP2A, TAF12, APOC2, MARK2, ISG20, ITGB5, DGUOK, SLC6A15, COPS8, JAM3, IFI44L, SPACA9, NDUFA7, GSN, ICAM3, GSTP1,
RPL35A, RPL35, CRNN, VRK3, GUK1, CLIC3, CGGBP1, P2RX2, CAPN11, MREG, POLR2L, LINC00623, RPL36, IL22RA1, CCNT1, FABP5, ALK, CD1C, RPL29, GRPEL1, P2RX5, FEV, ACAT2, PHYHIP, RITA1,
PLEK2, IRF8, ACP6, SH2D1A, OSTF1, CLTB, NHP2, SCP2, CHIT1, MAB21L2, ESD, BTNL3, ATP5MC1, STAG3, SIPA1L3, UQCRH, CTSS, RAB4A, NT5DC2, RAB38, ZNF557, PDLIM4, PSMC4, MNX1, SS18L2,
APH1A, SF3B5, DCAKD, PIGP, TZMP1, SPRR1A, RHCG, UBL3, STX1A, SAMD9, CYB5A, SPPL2B, ZNRD2, LY86, CHRNB1, CSTB, HSP90B2P, XRCC4, STK25, TM4SF5, TOMM22, PRDX2, ARRB1, DLAT, REEP5,
COX5B, ARPC1A, ZBTB7B, MED28, IRS2, BNIP1, EXOSC5, NUBP2, XYLB, GSTM2, TMOD3, PDIA4, TSPAN6, LDAF1, SSUH2, AGPAT3, PTCD3, CFAP20, CIB1, ARMCX4, CHRNA5, SNRPF, GSTM1, LRIF1, RIGI,
TRAPPC2L, MRPL23, EDA, TREM2, MAPK14, UBIAD1, PAFAH1B3, NTAN1, RPIA, SLC6A6, MAPRE2, ZFYVE21, PRKCD, CCL14, HSPA14

Gene list: BRD-K47504528
